Organism: Mus musculus
Source: Enrichr library TF Perturbations Followed by Expression
Set type: genes differentially expressed after knockdown, knockout, mutation or overexpression of the named gene
Resource: http://www.ncbi.nlm.nih.gov/geo/

Up-regulated or higher (273):
Mgrn1, Nudt7, Dcn, Rps27, Fgl1, Rps29, Hrg, Lrg1, Sec61g, Rps3, Hamp, Eef1b2, Pglyrp2, C8a, Ndufs6, Rpl13, Atp5f1b, Hsd11b1, Ppib, Apom, Rps5, Rplp2, Clec2d, Serinc3, Cox17,
Abcb11, Cox7a2, Rps18, Itih2, Rps14, Cd302, Tnfaip8l1, Psma7, Sra1, Sqle, Fga, Rpl22l1, Rpl32, Rps6, Rps20, Apoa1, Eef1g, Foxa2, Gadd45g, Hpx, Fgg, Enho, Slc22a7, Rabac1, Alb,
Ccs, Rpl19, Rpl18, Atp6v1g1, Rpl13a, Rplp0, Tpt1, Echdc2, Errfi1, Rpl5, Mtx1, Rpl36a, Rpl23a, Gltpd2, Uba52, Rpl10, Serping1, Rps23, Apcs, Rps15a, Rpl36, Colec10, Crot, GULOP, Ndufb11,
Tspan4, Apoa2, Avpr1a, Aadat, Rps11, Fau, Cpb2, Slc10a1, Atp5po, Agxt, Pnpla7, Proc, Vtn, Rpl41, Rpl12, Cfi, C6, Vkorc1, Rps21, Serpina11, Ctsl, Rpl17, Rnase4, Flnb, Orm1,
Susd4, Hmgcs1, F11, Pdia5, Rps10, C8b, C4bp, Cfh, Igfbp2, Acsm1, Dhcr7, Rpl38, Hspe1, Kng1, Pah, H3f3a, Rpl7a, F12, MT2A, Egfr, Fam47e, Afm, Tmed10, Msmo1, Rps7,
Col18a1, Pck1, Atp5pd, URAHP, Cyp7b1, Ndufb6, Fdps, Comt, Rpl23, Dazap2, Rpl39, Aqp1, Rps4x, Tfr2, Rps2, Rsrp1, Rack1, F2, Clec4f, C3, Chchd10, Gstp1, Rpl26, Elovl3, Cpn2,
Rpl30, Cp, Asgr2, Rpl37, Serpinf2, Rps16, Gpld1, Rpl35, Cfhr2, Ocel1, Cct5, Hebp1, Hspd1, Igfbp1, Adh4, Rpl6, Krt18, Phyh, Fetub, Rpl34, Itih4, Hhex, Ttc39c, Rpl11, Rps12,
Atp1a1, Got1, Angptl1, Apoc4, Pmvk, Rnf125, Pigq, Bhmt2, F11r, Rps13, Hint1, C2, Sdr42e1, Serpinf1, Rps27a, Ssr4, Rpl8, Cnbp, Cd5l, Degs1, Rpl9, Fbl, Hao1, Upb1, Calm2,
Grpel1, Slc19a2, Atp5f1c, Rps17, Mrps28, Rpl35a, Rps24, Plg, Ctsh, Mad2l2, Sdhb, Id3, St3gal1, Pygl, Orm2, Fdx1, Chchd2, Gsto1, Pzp2, Apof, Serpinc1, Osgin1, Sec61b, Lsr, Igf1,
Rps8, Ang, Ehd3, Sdhd, Rps9, Selenbp1, Srd5a1, Igfbp7, Ugt2a3, Cox5a, Rpl7, Rps28, Rpl28, Eif3h, Kyat3, Ifitm3, Fbxo21, F10, Rpl3, Rps26, Psmb4, Idi1, Csad, Rpl15, Pigr,
Smdt1, Cish, Rplp1, Crip2, Rpl27, Atp5f1a, Rpl10a, Mrpl20, Rpl37a, Psma5, Rps25, Tm7sf2, Rpl18a, Mif, Fn1, Fgb, Itih3, Uqcrh, Pgk1, Phlda1, Myl6, Gcat, Asns

Down-regulated or lower (239):
A1cf, Aacs, Aadac, Aatk, Abcb4, Abcc3, Abcg5, Acadm, Acot1, Acot13, Acox1, Acsl5, ADH1A, Adipor2, Agmat, Akr1a1, Alas1, Alas2, Aldh1a1, Aldh1b1, Aldh2, Aldh3a2, Aldh6a1, Aldh8a1, Ambp,
Amy1, Aox1, Apoa4, Apoc2, Apoc3, Apoe, Aqp8, Arg1, Arsa, Asgr1, Aspg, Ass1, Tat, Atox1, Atp5mc3, Atp5pf, Azgp1, Bckdhb, Bdh1, Bphl, Bst2, Cat, Cd81, Cfd, Cidea,
Cidec, Clstn3, Cmbl, Cox5b, Cox6a1, Cox6c, Cox8a, Creg1, Creld2, Cryz, Scp2, Cwc15, Cyb5a, Cyb5b, Cyp2e1, Dbi, Dbp, Dcaf11, Ddah1, Ddt, Dgat2, Dhrs7, Dnajc19, Gpt, Ebp,
Echdc3, Eci1, Eci2, Ehhadh, Elovl5, Elovl6, Emc9, Entpd5, Ephx2, Esd, Eva1a, Fabp2, Fasn, Fmo5, Ftcd, Fth1, Gas6, Gbe1, Gcdh, Gchfr, Gclc, Glrx5, Gls2, Glud1, Gmnn,
Got2, Gpd1, Gpt2, Gpx1, Gpx4, Grn, Gsta1, Gsta2, Gsta3, Gstk1, Gstm2, Gstt2, Gstz1, Gys2, Hadh, Herpud1, Hibadh, Hmgcl, Hp, Hpd, Hsd17b10, Hsd17b11, Hsd17b4, Hsp90b1, Hspa5,
Hyi, Ifi27, Inmt, Insig2, Iscu, Itm2b, Jund, Khk, Krt8, Lamp1, Lars2, Ldlr, Leap2, Lect2, Lgals1, Macrod1, Maob, Gckr, Marchf8, Marco, Mat1a, Mfsd2a, Mgst1, Mknk2, Mpc1,
Mrap, Msra, mt-Co2, mt-Nd4l, Nadk, Nat8, Ndrg2, Ndufa13, Ndufa2, Ndufb3, Ndufb7, Neat1, Nipsnap1, Oat, Pals2, Paox, Paqr7, Pcbd1, Pcsk6, Pcyt2, Pebp1, Pecr, Pex11a, Pex16, Pgm2,
Pgrmc1, Pigt, Plin2, Plin4, Pls3, Rbp4, Pon1, Ppara, Prodh2, Prxl2a, Prxl2b, Ptms, Qdpr, Rarres2, Rdh16, Reep6, Retsat, Rgn, Rida, Romo1, S100a10, Saa2, Saraf, Sds, Sc5d,
Cd36, Sec14l2, Selenop, Sephs2, Serpina6, Sgk2, Slc16a11, Slc22a1, Slc25a10, Slc25a19, Slc25a47, Slc25a5, Slc27a5, Slc35e3, Slc38a3, Slc47a1, Slc67a1, Slco2b1, Sord, Srebf1, Stard10, Sucnr1, Suox, Taldo1, Tdo2,
Thrsp, Tmbim6, Tmt1b, Tuba1c, Tubb2a, Tysnd1, Ubb, Ubc, Ugdh, Ugt3a1, Uqcr11, Uroc1, Vnn1, Wfdc2

Gene list: NR2C2 KO MOUSE GSE21903 CREEDSID GENE 2200
Study: GSE21903
